Organism: Homo sapiens
Source: CM4AI KOLF21J CRISPRi Gene Perturbation Atlas, Harmonizome

Up-regulated genes (213):
CNOT7, B4GALNT1, FOLR1, LOX, PLA2G12B, LHFPL7, FBXL16, RASSF9, FGF6, TOP3A, SLC6A18, TCHP, SVOP, PRR4, IL10RA, KCNJ9, IL2RB, DMRTC2, ACSS1, SOFU1, TPSAB1, FAM221A, GGACT, KCNN4, EPO,
NELL1, PLA2G4D, COLEC10, TAS2R50, CFAP276, LIPF, APBB1IP, TMPRSS4, PCDHGA12, NELFCD, HAUS8, OLIG3, CA6, CALML6, RNF222, NFILZ, MTHFD2L, ABTB1, APOA2, AKR7A3, ADGRE3, ITPR3, PCDHAC2, SLC7A9, CA11,
RBP7, CRTAM, RSL1D1, AGBL4, IL31RA, CEACAM16, S100A7, DBX2, SOAT2, TMIGD1, LENG9, NXPE4, CLEC4G, GOLGA8M, KLK9, C10orf90, KCNJ1, TSSK4, DOK7, MRM2, KRTAP4-9, OC90, ACVR1, DMP1, BCL2L15,
CYP2D6, SLC28A3, SEMA4B, COX8C, TAS2R46, MTNR1B, FOXE1, CASQ1, HTR1B, MIEF1, SIM2, ZBTB42, SULT1B1, SHC1, ENTHD1, SSC5D, ZNF700, GCNT3, OR10A3, ZEB1, ARL6IP1, RASSF2, ROS1, ODAPH, CBX8,
PCDHA7, PEAR1, MRPL38, MICU1, OSTN, CD48, SPECC1, TEX26, OR6B1, POU2AF1, MRGPRE, PNLIPRP1, TIE1, AQP4, NUDT2, CPHXL2, AMDHD1, C16orf46, LRRC26, FGF21, C15orf62, TRIM25, DSG4, NOTCH2NLC, ZBTB44,
SCRT1, GPLD1, CCDC87, HDAC4, OR2T8, PCDHB12, GJB4, TGM1, GPR75, GPR26, RNASE6, CX3CR1, STARD6, LRRC25, PFN4, SCNN1B, FCSK, LCN10, TMEM253, HCRTR2, RAB36, FCMR, TGIF2, GTSF1, USP26,
OR52P1, C1orf162, PRR15, KCNE2, CCN6, EML3, IGFL4, BTC, SLC36A3, KCNE4, SPACDR, RASSF6, NOSTRIN, MRFAP1L2, PGAM4, IGF2, DAO, OR52N4, ATF7IP, ZRANB3, APOBEC4, ORM1, TAFA3, ARHGAP42, GRAPL,
SERPINB4, FERMT2, CALHM3, CEACAM21, TEKT2, RPS21, MOV10L1, FAM180B, GPR78, CRYGB, GRM7, DUSP4, PGA3, KLF3, NCOA2, TLR8, CFAP97D2, ADGRF4, BCAT2, NR2F2, UNC5A, AVPR1A, HBA2, PNMA6E, ITGB2,
SIGLEC7, AMELX, ADAMTSL5, GFRA3, HSFX3, ARRDC5, TNNI1, PNCK, SOD1, BRAF, TAS1R1, CD274, RNF133

Silenced gene: SMG1
